# ABL1.LCK.LYN.RIPK2.SRC CPC002 HA1E 24H:BRD-K95785537-001-09-0:10

Organism: Homo sapiens
Source: KEA3, L1000FWD kinase drug targets library
Content: genes that change under drugs that target the kinase (L1000)

Genes (484):
HERPUD1, B9D1, NAV2, CCR7, TNFRSF12A, CA12, YKT6, CD320, RAB2A, PDAP1, SLC47A1, ITGA5, IGL, ABCA8, ACSL3, GRB10, UGDH, MAGED2, SERPINE2, S100A1, RAMP1, TXNIP, BRD3, PBX1, FOXM1,
ADGRG1, CDK1, HEY1, WNT5B, COXFA4L2, CES3, PCK1, CDC42EP4, TRMT5, ATP1B3, HMGCR, FANCA, MET, LSS, LITAF, TRPV2, SORL1, MMD, ACTG2, SLC7A5, CELSR2, MAN1A1, CFI, ANXA4, PFKP,
NRN1, DNMT3A, PHLDA2, GGH, CRYAB, FDFT1, LACTB2, NT5DC2, CASP8AP2, CNOT4, RDH11, MXRA5, P4HA2, AKR1C1, HMGCS2, SIX1, ANPEP, MCM5, SRP72, IDO1, TMEM45A, FGFR4, EFEMP1, N4BP2L1, SLC25A32,
RERE, HMGB2, HOXA5, TFPI2, SMAD7, PLAGL1, SERPINE1, MZT2A, TFRC, CDC7, LAP3, E2F8, ID4, ABCC4, FBLN1, SERP1, ITM2B, ADORA2B, CDC42, DPYD, PLAUR, DNM1L, ARHGEF2, OAS3, SAMHD1,
WIPI1, MSMB, RBBP8, OAT, SSX2IP, TNS1, UCHL1, PDIA3, PHIP, CD24, MATN2, GLIPR1, VLDLR, CD164, FABP7, PLSCR1, RGS2, SEL1L3, CYB561, SLC2A1, SOD2, GSTM3, KRT10, BMP4, GBP1,
CYP51A1, ARHGDIB, IFIT1, BCL6, PRSS2, TNFAIP2, SRPX, YIF1A, TRIM22, KDM5D, GHITM, FCGBP, NUP62CL, ASF1B, UAP1, RARRES1, SUB1, ATF3, NKX3-1, ZBED1, IFITM3, ALDOC, USP6NL, C1S, NEFL,
PPL, HADH, SLC17A9, GFPT1, POLD3, CXCL11, HES1, PLXNB2, LIMA1, PRAME, PYCARD, INPP4B, ZBTB20, IFIH1, CXCL6, S100A2, ELOVL1, SERPINF1, FDPS, NEBL, RYBP, HMGCS1, DPP4, ADGRG6, TIMM9,
IDI1, TUBB2A, MSLN, SALL2, ACKR3, MAFB, SLC6A8, AP1S2, GSTK1, IGFBP7, LTBP2, DHCR24, CD44, DPYSL2, IGF2BP3, HOXC6, PHLDA1, DHCR7, MYO5C, NCF2, CDH11, CADPS2, CYP4B1, SPAG4, TMC5,
PCCB, CCNE2, CHI3L1, TAF15, FASN, CDC25B, GALNT2, ATP6V1B1, LAPTM5, RBBP7, H2BC12, SCYL3, CTSO, MCM7, GPD1L, VCP, ACAT2, PLAAT4, SORBS1, PRPS1, INSIG1, HPGD, PLA2G2A, ALDH3A2, RAD23B,
FOXO1, DUSP22, PGF, CD200, TNFRSF21, SERINC5, PLOD2, MYC, PTP4A1, RPS4Y1, APLP2, ASRGL1, RSAD2, FEZ2, ASNS, SCNN1A, LPXN, CCNB1IP1, TM9SF3, TNFAIP1, SUV39H1, NAA15, COL15A1, PXMP2, CEMIP,
RRP15, RBM34, TMED9, LOX, TRPM4, IRS1, PEG3, MARCKSL1, ADA, ARPP19, NPTX1, MFHAS1, GAA, UCP2, BHLHE40, TST, IER2, ZC3H15, PIK3C2B, PCP4, SMYD3, HLA-DQB1, ADGRG2, CASP1, MAGT1,
COBL, QKI, KIF13B, IGKC, LMCD1, POPDC3, AKIRIN1, PGK1, ESR1, KLF2, TRIOBP, CDK6, JADE2, MOXD1, SULF1, FKBP11, HOPX, YBX3, H2AX, THBS1, ABCD3, DHRS2, ARF4, TYMS, SC5D,
C1R, IER3, LYN, SLC16A3, PSIP1, AKR7A2, STAR, SNAI2, MIR22HG, PTPRK, AKAP7, SMAD3, COL3A1, JCHAIN, ALDH3A1, CCNG2, RHOBTB1, HAPLN1, MEGF9, GAL, EIF4ENIF1, FOSL1, E2F2, NUSAP1, CAST,
FKBP14, SERINC3, PDLIM3, DSE, RAD51AP1, ANGPTL4, PLXNA2, DLK1, MARCKS, SSR3, STK17A, DDX60, HSD17B12, AACS, ADM, TMEM106C, RAPGEF4, STOM, FAM171A1, YPEL1, S100A10, HLA-DQA1, MAGEA3, PDLIM1, MEG3,
BLMH, PLAAT3, PPIC, MFAP5, ELL2, ALDOA, GULP1, PLS1, CADM1, BNIP3, CARMIL1, CSNK1E, MYH11, PYCR1, OSBPL10, C5, FGFR2, NFYB, NRCAM, HSPA5, HBEGF, PPARG, SNN, KDELR2, PAX5,
H2BC12L, EIF1AY, VNN1, VCAM1, SEC13, DDIT4, P4HB, EPHB2, RAB1A, MCOLN1, TMPO, ANK3, LAMB1, PRDX2, ASB13, MSMO1, PCOLCE2, TPD52L1, FOLR1, EIF5A, SQLE, P4HTM, IFITM1, SMCHD1, WEE1,
SLC1A1, EMP1, ALCAM, DHFR, ACLY, PLS3, BCAT1, ABCA1, SFRP1, SCD, FLOT2, TM4SF4, SALL1, QPRT, HLX, SUSD4, NRG1, IFITM2, HNRNPD, FTL, CDKN2C, SYBU, CXCL13, FUS, IL1R1,
SCGB1A1, HSPA2, MMP11, CITED2, TMEM100, H2AZ2, PRKCH, CLU, LRRFIP1, ANXA3, SERPINB2, APOL3, FADS1, CPD, MYLK, POU2AF1, IGFBP3, TMED3, MMP12, PCTP, GBP2, SPRY1, MOK, TOX3, CYCS,
GLDC, CASP7, GALC, LDLR, INHBB, RRBP1, CDKN2A, GALNT7, CEBPD, SLC26A2, IRS2, CXCL9, STAT1, GADD45B, TFAP2A, SDC3, SCD5, PPARD, TGFBR2, IFI44L, EGR1, COBLL1, PWP1, AKR1C2, JAG1,
AP2B1, RAI14, INHBA, GFPT2, VEGFA, OASL, DDX3Y, TGFBI, ELN
